Set: ZEB2
Species: Homo sapiens
Database: Harmonizome dataset LINCS L1000 CMAP CRISPR Knockout Consensus Signatures
Description: zinc finger E-box binding homeobox 2. The protein encoded by this gene is a member of the Zfh1 family of 2-handed zinc finger/homeodomain proteins. It is located in the nucleus and functions as a DNA-binding transcriptional repressor that interacts with activated SMADs. Mutations in this gene are associated with Hirschsprung disease/Mowat-Wilson syndrome. Alternatively spliced transcript variants have been found for this gene.[provided by RefSeq, Jan 2010] (NCBI Entrez Gene Database, 9839)
Link: https://ncbi.nlm.nih.gov/gene/9839
Set type: gene perturbation
Association: gene-gene associations by differential expression of gene A following perturbation of gene B
Measurement: gene expression by L1000 assay

Increased expression (250):
CXCL8, LCN2, PUF60, CXCL5, LTF, RARRES1, GABRP, G0S2, CXCL1, SERPINB2, ARID4A, TCN1, CDH2, PITX3, MDK, KRT23, MT1X, SRPX, KRT15, KRT14, SERPINA3, CRYAB, BCL2A1, TSPYL5, PROM1,
MMP7, TIMP4, SORBS1, PDLIM4, BTK, CSTA, MUC16, HSPA2, CXCL3, HSPA1A, FCGBP, DDX11, SLPI, WT1, NRCAM, PFKFB3, CCL20, MT1HL1, ATP1A2, SYNM, EPN2, CYBA, CXCL6, STK10, CFB,
AKAP12, WFDC2, NCAM1, BHLHE41, TFPI2, LGR5, MT1G, SLC24A3, OXTR, GPM6B, PLP1, KLK6, MIA, FAM107A, RELN, PEG3, NT5E, MT1H, PHACTR1, PTN, CX3CR1, S100A12, SFRP1, STEAP1, TM4SF1,
MYBPC1, TCEAL2, DOK5, CNN1, KRT7, AZGP1, IRS2, F3, ID4, FOSL2, DLK1, BAMBI, PHLDA1, ADGRL2, TNFAIP3, DHRS2, S100B, KLK5, IFRD1, SCGB2A1, IER3, S100A11, RCAN1, MATN2, SCG5,
UGT2B28, ITGAM, EYA2, FCN1, CNOT4, CHRDL1, C5AR1, KLK11, TRIB2, PMP2, GAS1, AQP9, PLAUR, SNAP25, SOX10, FGF1, OGN, DES, FAM171A1, C14orf132, BTG2, PDE4DIP, RELB, PADI2, LGALS3,
ANXA3, COX7A1, C3, REG1A, SLC4A4, OLFM4, SLC2A3, FABP7, DNAJB4, IL15, CLEC11A, CD74, ROBO1, UCP2, CRABP1, GPX7, SOX17, COL9A3, TNFRSF10B, MRPS16, BCL3, PNMA2, CTSG, FXYD6, ASRGL1,
RIPK2, LYN, APOC2, SRPX2, ZIC1, IFITM2, ELOVL2, RUBCNL, TRIP6, CAPN6, MUC5AC, SERPINA5, ALOX5, ABCG2, IER5, TMEM231, MT1F, KYNU, MAOB, CEBPB, CDKN1A, TMEM100, HCLS1, HSPA12A, FCER1G,
CHD7, SPTBN1, EREG, SLC39A4, PRKCA, FGB, VPREB1, LAMC2, KDM5A, MMP8, GREB1, SNCA, ARHGAP26, ANPEP, LIF, SERPINB1, MEIS1, ITGB3, VTCN1, PDZK1IP1, MAGED2, MT1E, RGS4, ARHGEF2, AOX1,
S100A9, KLK10, IL1R1, FAIM2, NINJ1, OAT, BBOX1, SYBU, SERPINA1, RASSF2, DZIP1, ALDH3A1, MMP3, BTG1, ARMCX1, HP, PTBP2, SLC67A1, ADAMTS1, APOD, ZNF185, MT2A, MYB, NSDHL, CXCL2,
CYBB, PTPRE, MPPED2, LYPD1, PIK3R1, FXYD5, IL1B, NMB, MAP2K5, HBEGF, XIC, VCAN, CYP4B1, GALC, MEG3, KCNMB1, PLAT, SPRY2, MAP4K4, PRTN3, FGG, LTBP2, FLNC, WFS1, CLDN10

Decreased expression (250):
MAP7, CXCL14, CXCL9, GNAS, IMPA2, ID1, DNAJA3, TIMP3, PHACTR2, PRDX2, HOPX, TPD52, SPINK2, TMSB15A, ADGRF5, CALD1, FGFR3, FZD5, FAM13A, LIMCH1, KCNS3, TOX3, CXCL10, DEGS1, RHOBTB3,
SLC6A8, SCARB2, LUM, EPB41L4B, CD99, CEACAM6, STK39, ANKS1B, MAP3K5, IDO1, CGA, EGLN3, TMEM204, JCHAIN, CPB1, ARNT2, SDC2, NMU, SFTPB, MEX3D, S100A2, UGT2B17, AKR7A2, PLA2G4A, SEPTIN10,
SLC27A2, SFTPC, CPE, SFTPA2, PLS3, AKR1C3, ADM, CHKB, AKR7A3, PALLD, SOWAHC, KLHL23, PCSK6, PCLAF, HSD17B2, RCAN2, CD2, TENT4A, CIT, NNMT, SNX7, BEX3, BSG, SLC38A1, KRT20,
ADAMDEC1, FRZB, REEP1, AURKB, DHRS11, RC3H2, PERP, SHROOM2, RPS6KA5, CD40, SCAF11, GNG10, FOXF2, IL32, ITGBL1, NDUFB6, SRP9, ASF1A, DSTN, ZDHHC11, NFATC3, HOXC6, SGK1, PPARG, NVL,
BPHL, GLO1, DPYSL3, LIMA1, COBLL1, ASPN, GZMA, CLEC2B, KRT18, CEACAM5, MCM6, TXN, TGFB1, PLEKHA1, CD46, PRELID3B, ABCC5, ISG15, NQO2, ABCG1, ESRP2, FGL2, FAM3C, MN1, TMEM165,
PFDN4, CASP2, CNIH4, EZR, TM9SF3, LRRC15, CXCL11, SGPP1, PLPP1, FSTL1, MAOA, EXPH5, ARG2, SRD5A1, DDHD2, FASTKD3, KIF20A, FAM162A, RAD23B, KLF4, FASN, CCL19, HSD17B6, NTAN1, TXNDC9,
FST, FAM120A, PCK1, HPN, ESRP1, CHMP5, ARPP19, IL13RA2, ENPP2, DOCK9, CAMK2N1, GUCY1A1, SFTPD, MYCL, COL10A1, SEL1L3, MYO1D, HLA-C, RAB40B, HMOX2, SCNN1A, TSPAN13, RCN2, ATP5PF, ZWILCH,
CLDND1, PAK1, GIMAP4, NDNF, SLCO4A1, UTRN, GSE1, PHTF2, ZNF395, PRKACB, LRP5, RWDD1, STX3, HEBP2, TBC1D9, RGS5, ACOT13, RPS4Y1, FBXW2, PPP3CA, LMO3, RPS5, OIP5, SLC3A1, SERINC1,
EEF1E1, LPCAT1, LRBA, C4BPA, GAPDH, HOXB13, COMP, DYNLT1, MTCL1, FBLN1, TACC3, MMP2, NEDD4L, HLA-DQB2, METTL5, MCOLN1, NKX2-1, GSTT1, MAD2L1, DCAF10, IFIT1, CPT1A, BANK1, SLC25A6, MAN2A1,
CCL14, COL4A3, TLE5, NEMP1, TBL1XR1, ITGA6, GZMK, KIF5B, SLC12A7, SPTSSA, ECI2, UGT2B15, RIOX2, RHOA, AQP3, TCF4, RHOB, GMCL1, DHCR7, FOXF1, CXCL13, CNTNAP2, IL7R, DDX60, GUSBP3
